# SCAP

Organism: Homo sapiens
Source: Harmonizome dataset CM4AI KOLF21J CRISPRi Gene Perturbation Atlas
Set type: gene perturbation
Association: gene-gene perturbation associations by differential expression of gene A following perturbation of gene B
Measurement: gene expression by RNA-seq

SREBF chaperone. This gene encodes a protein with a sterol sensing domain (SSD) and seven WD domains. In the presence of cholesterol, this protein binds to sterol regulatory element binding proteins (SREBPs) and mediates their transport from the ER to the Golgi. The SREBPs are then proteolytically cleaved and regulate sterol biosynthesis. [provided by RefSeq, Jul 2008] (NCBI Entrez Gene Database, 22937)

Increased expression (256):
FOXD1, SCN2B, OR51G2, FAM24B, CD1D, ANKRD22, PLIN4, TXNDC2, NDST4, HES3, CASP4, TNFSF15, ROBO4, MS4A4A, TARP, SBK3, SLFN11, STKLD1, NAPSA, CLEC12A, SLC6A3, SLC5A8, CILP2, WDR87, ZNF492,
OR10A2, OSR2, OR1L8, PSCA, ACVRL1, COPZ2, HBM, LBX2, B3GNT3, CAPS, LGALS4, MYO1A, MYO1G, C1orf146, CACNG1, OLIG3, SIGLEC9, RSPO1, OPRL1, PBOV1, SPINT3, ALPK2, TRIM77, ANKRD34A, SLC5A11,
PTGER2, CYP27B1, PCDHA3, ERLN, FAM237B, GMCL2, CCDC9B, NECTIN4, ATP5F1C, ERVW-1, GBP1, ROPN1L, AVPR1B, GPR34, GPR35, TCIM, CCN5, LITAFD, MDFIC2, SMIM45, H3-7, OR52P1, SMIM31, TRIM75, ODAPH,
CFAP206, MINAR2, CBLIF, ADGRG7, FMOD, C9, PRR4, C1QTNF9, SEMA3G, SLC45A2, PDE1B, SIM2, OR2AT4, CATSPER3, IDO2, TNFRSF17, PLEK2, MOV10L1, PLCZ1, SLC2A5, APOBEC3H, ANO3, MYL10, TSPAN1, GPR37L1,
OR51M1, ABCA9, KL, LTK, VIT, SLC7A4, PCDHGB5, TFAP2A, CLEC1A, A3GALT2, ENDOU, CYP2D6, CCDC152, TRIM7, KCNK3, PCDHGB4, TDRD10, FAIM2, EPX, LGALS12, TECRL, ABCA10, DMTN, MYLK2, MAGEB17,
TBPL2, DQX1, RGS8, CGB7, C22orf42, GDPD3, CCL17, SPATA31F1, SLC4A1, HELT, KISS1, FGR, CA5A, SLC6A17, SYNE3, KLHL1, KLHL6, GRK1, KRT222, PRR35, CDHR4, GOLGA6C, SLC38A3, HK3, SMCO1,
GCNT3, TAS2R42, KCTD4, LOC105378220, ART1, MAGEC3, SLC36A3, KRTAP5-8, MIXL1, NPC1L1, CHST5, DBH, PRSS21, TMEM132C, CSNK2A3, PRAP1, MPP4, GCM1, KCNN4, SLC34A2, OR56B1, ADRA1B, MRGPRX3, TMEM45B, FRMD5,
ADRA1D, SPOCK2, FUT3, GTPBP2, CDC26, YIPF6, G6PC3, IRF2BPL, ROGDI, ANOS1, SYT4, PLXDC1, TBCE, NTRK3, LRRC37A2, RPL13A, GCH1, EOLA2, TIGD7, TAB3, SMPD3, C2CD2L, TRHR, LMOD2, FAM107A,
HCST, ZGRF1, HPSE2, PGLYRP1, DUSP13B, HMCN2, ZNF326, ADCY9, ITGAV, ELAVL3, TIGD4, TENT5D, RACK1, RARRES1, CRBN, ZBTB21, ALAS1, ZNF710, SMAP1, SLC41A3, FHIP2B, SIGLEC15, FNDC5, NLRP1, CRYGB,
CD300A, BRF1, GMPPA, DPYSL5, GALNT17, STK39, MPV17, EXTL3, UBE2Q1, LRP1, TBL2, CFAP251, VWA2, TMEM102, GLB1L2, NAGS, BECN1, NLGN3, HIPK1, ERG28, WDPCP, INAVA, BMPER, DNAJB2, CD200R1L,
DHX8, GPKOW, RPS19, ATP6V1D, ZBTB46, TLCD5

Decreased expression (114):
- FLI1 (Fli-1 proto-oncogene, ETS transcription factor)
- CLCNKB (chloride voltage-gated channel Kb)
- MXD3 (MAX dimerization protein 3)
- SP100 (SP100 nuclear body protein)
- STAR (steroidogenic acute regulatory protein)
- SCRT2 (scratch family transcriptional repressor 2)
- CALML6 (calmodulin like 6)
- DCAF12L2 (DDB1 and CUL4 associated factor 12 like 2)
- PDE1A (phosphodiesterase 1A)
- ZDHHC11B (zDHHC palmitoyltransferase 11B (putative))
- SDR16C5 (short chain dehydrogenase/reductase family 16C member 5)
- THEM5 (thioesterase superfamily member 5)
- LOC122526780 (uncharacterized LOC122526780)
- MSC (musculin)
- OLIG1 (oligodendrocyte transcription factor 1)
- PROB1 (proline rich basic protein 1)
- NPDC1 (neural proliferation, differentiation and control 1)
- DNAJC5G (DnaJ heat shock protein family (Hsp40) member C5 gamma)
- EBI3 (Epstein-Barr virus induced 3)
- ZNF285 (zinc finger protein 285)
- FER1L6 (fer-1 like family member 6)
- VSTM2A (V-set and transmembrane domain containing 2A)
- SOX30 (SRY-box transcription factor 30)
- FASTKD5 (FASTK mitochondrial RNA regulator 5)
- ADAM7 (ADAM metallopeptidase domain 7)
- PLD6 (phospholipase D family member 6)
- PI3 (peptidase inhibitor 3)
- PENK (proenkephalin)
- LOC122539214 (Zinc finger protein LOC122539214)
- CDH26 (cadherin 26)
- SLA (Src like adaptor)
- EXD1 (exonuclease 3'-5' domain containing 1)
- LRP3 (LDL receptor related protein 3)
- GNGT2 (G protein subunit gamma transducin 2)
- HLA-DMB (major histocompatibility complex, class II, DM beta)
- MEPE (matrix extracellular phosphoglycoprotein)
- H2BC13 (H2B clustered histone 13)
- RAMACL (RNA guanine-7 methyltransferase activating subunit like)
- OR52N2 (olfactory receptor family 52 subfamily N member 2)
- DUSP2 (dual specificity phosphatase 2)
- RNF112 (ring finger protein 112)
- SYNJ2 (synaptojanin 2)
- CNBP (CCHC-type zinc finger nucleic acid binding protein)
- RIPK4 (receptor interacting serine/threonine kinase 4)
- MESP2 (mesoderm posterior bHLH transcription factor 2)
- SLC29A2 (solute carrier family 29 member 2)
- LATS2 (large tumor suppressor kinase 2)
- TEFM (transcription elongation factor, mitochondrial)
- POLM (DNA polymerase mu)
- TPST2 (tyrosylprotein sulfotransferase 2)
- UBL5 (ubiquitin like 5)
- DLGAP1 (DLG associated protein 1)
- ODF2 (outer dense fiber of sperm tails 2)
- LPAR6 (lysophosphatidic acid receptor 6)
- GCHFR (GTP cyclohydrolase I feedback regulator)
- TGFBI (transforming growth factor beta induced)
- JAM2 (junctional adhesion molecule 2)
- HNRNPA1L2 (heterogeneous nuclear ribonucleoprotein A1 like 2)
- UNK (unk zinc finger)
- CNTN5 (contactin 5)
- PCDHB13 (protocadherin beta 13)
- SCRG1 (stimulator of chondrogenesis 1)
- PRKACB (protein kinase cAMP-activated catalytic subunit beta)
- FAM194C (family with sequence similarity 194 member C)
- INKA1 (inka box actin regulator 1)
- SLC30A10 (solute carrier family 30 member 10)
- SMOC1 (SPARC related modular calcium binding 1)
- ACVR1B (activin A receptor type 1B)
- KRCC1 (lysine rich coiled-coil 1)
- CCDC32 (coiled-coil domain containing 32)
- ZNF624 (zinc finger protein 624)
- WBP11 (WW domain binding protein 11)
- FLT3LG (fms related receptor tyrosine kinase 3 ligand)
- IL6R (interleukin 6 receptor)
- SCLT1 (sodium channel and clathrin linker 1)
- FARSA (phenylalanyl-tRNA synthetase subunit alpha)
- ASH1L (ASH1 like histone lysine methyltransferase)
- ARMC1 (armadillo repeat containing 1)
- CCDC25 (coiled-coil domain containing 25)
- SH2D3A (SH2 domain containing 3A)
- FABP12 (fatty acid binding protein 12)
- CHL1 (cell adhesion molecule L1 like)
- ATG4A (autophagy related 4A cysteine peptidase)
- SRSF9 (serine and arginine rich splicing factor 9)
- LRRC59 (leucine rich repeat containing 59)
- RGN (regucalcin)
- DDHD1 (DDHD domain containing 1)
- KDM5C (lysine demethylase 5C)
- CLASP2 (cytoplasmic linker associated protein 2)
- MTHFS (methenyltetrahydrofolate synthetase)
- BBS10 (Bardet-Biedl syndrome 10)
- ERVMER34-1 (endogenous retrovirus group MER34 member 1, envelope)
- ARSI (arylsulfatase family member I)
- MACROD2 (mono-ADP ribosylhydrolase 2)
- SCG3 (secretogranin III)
- MAPKAPK5 (MAPK activated protein kinase 5)
- ANXA2 (annexin A2)
- KYAT1 (kynurenine aminotransferase 1)
- TENM3 (teneurin transmembrane protein 3)
- ADGRB3 (adhesion G protein-coupled receptor B3)
- LRRC14 (leucine rich repeat containing 14)
- PLA2G7 (phospholipase A2 group VII)
- CEP83 (centrosomal protein 83)
- KIAA1549 (KIAA1549)
- ZNF718 (zinc finger protein 718)
- NCOA6 (nuclear receptor coactivator 6)
- RIOX2 (ribosomal oxygenase 2)
- MAP2K3 (mitogen-activated protein kinase kinase 3)
- ZNF75A (zinc finger protein 75A)
- ATF6 (activating transcription factor 6)
- TBC1D1 (TBC1 domain family member 1)
- GALNT2 (polypeptide N-acetylgalactosaminyltransferase 2)
- TRMT1L (tRNA methyltransferase 1L)
- GNB1L (G protein subunit beta 1 like)
